CRCGN011_HEPG2_24H:D24
Homo sapiens, Harmonizome dataset Carcinogenome Chemical Perturbation Carcinogenicity Signatures

trans-cinnamaldehyde 1.26 um perturbation at 24 h in HEPG2 (Carcinogenome)

Set type: small molecule perturbation
Association: gene-small molecule perturbation associations by differential expression of gene following small molecule perturbation
Measurement: gene expression by L1000 assay

Increased expression (54):
- CYCS (cytochrome c, somatic)
- CXCL2 (C-X-C motif chemokine ligand 2)
- PHKG2 (phosphorylase kinase catalytic subunit gamma 2)
- UBQLN2 (ubiquilin 2)
- HERC6 (HECT and RLD domain containing E3 ubiquitin protein ligase family member 6)
- E2F2 (E2F transcription factor 2)
- ABCC5 (ATP binding cassette subfamily C member 5)
- INTS3 (integrator complex subunit 3)
- POLE2 (DNA polymerase epsilon 2, accessory subunit)
- FZD7 (frizzled class receptor 7)
- SOCS2 (suppressor of cytokine signaling 2)
- HDGFL3 (HDGF like 3)
- PEX11A (peroxisomal biogenesis factor 11 alpha)
- MAP7 (microtubule associated protein 7)
- SSBP2 (single stranded DNA binding protein 2)
- KCNK1 (potassium two pore domain channel subfamily K member 1)
- RXYLT1 (ribitol xylosyltransferase 1)
- TIAM1 (TIAM Rac1 associated GEF 1)
- PCDHB11 (protocadherin beta 11)
- KLHL9 (kelch like family member 9)
- SIRT3 (sirtuin 3)
- COL11A1 (collagen type XI alpha 1 chain)
- ADH1C (alcohol dehydrogenase 1C (class I), gamma polypeptide)
- DYRK3 (dual specificity tyrosine phosphorylation regulated kinase 3)
- BTK (Bruton tyrosine kinase)
- HIRIP3 (HIRA interacting protein 3)
- CEP57 (centrosomal protein 57)
- PER3 (period circadian regulator 3)
- RHAG (Rh associated glycoprotein)
- RIC8A (RIC8 guanine nucleotide exchange factor A)
- IKZF1 (IKAROS family zinc finger 1)
- DSE (dermatan sulfate epimerase)
- CEBPD (CCAAT enhancer binding protein delta)
- NUP133 (nucleoporin 133)
- COX16 (cytochrome c oxidase assembly factor COX16)
- GPER1 (G protein-coupled estrogen receptor 1)
- RETREG1 (reticulophagy regulator 1)
- GOLPH3L (golgi phosphoprotein 3 like)
- IL10 (interleukin 10)
- CYP2C8 (cytochrome P450 family 2 subfamily C member 8)
- KLHL12 (kelch like family member 12)
- TRA2B (transformer 2 beta homolog)
- GATA1 (GATA binding protein 1)
- MED27 (mediator complex subunit 27)
- CREB3L4 (cAMP responsive element binding protein 3 like 4)
- SH3TC1 (SH3 domain and tetratricopeptide repeats 1)
- PAQR5 (progestin and adipoQ receptor family member 5)
- GNG7 (G protein subunit gamma 7)
- FAM110B (family with sequence similarity 110 member B)
- RBM22 (RNA binding motif protein 22)
- BLNK (B cell linker)
- SLC25A20 (solute carrier family 25 member 20)
- LOC128966622 (putative protein N-methyltransferase FAM86B2)
- CDKN2AIP (CDKN2A interacting protein)

Decreased expression (62):
TLCD3A, KDM3A, PCCB, DNM1L, ACAA1, ST6GALNAC2, GDF15, HSD17B11, NUP85, PPP2R3C, LDHD, IARS2, STUB1, CD320, THAP11, CTSD, DHRS7, SAP30BP, OXA1L, MACF1, NAT9, HMG20B, DERA, GNAS, NRIP1,
PKIG, WASHC4, FASTKD5, MRPS7, CCNB2, KCTD2, GRN, PCK2, ATP5PD, MAP3K6, SYNGR2, YARS2, RBM28, MRPL58, GSTK1, ATP6V0E2, DFFB, HEATR1, POLR3E, PTCD3, UBE2O, VPS4A, TEAD4, SLC38A12, POLR2F,
ABHD17A, ALDH9A1, DUS1L, IPO13, FABP5, USP14, TRADD, SDAD1, MGA, PEBP1, AMDHD2, CHIC2
